Gene set: Sodium Salicylate_RPMI-7951
Species: Homo sapiens
Database: Harmonizome dataset Tahoe Therapeutics Tahoe 100M Perturbation Atlas
Description: Sodium Salicylate perturbation in RPMI-7951 cell line (Tahoe Therapeutics)
Set type: drug perturbation
Association: gene-drug perturbation associations by differential expression of gene following drug perturbation
Measurement: gene expression by RNA-seq

Increased expression (100):
- FN1 (fibronectin 1)
- SERPINE1 (serpin family E member 1)
- VEGFA (vascular endothelial growth factor A)
- BHLHE40 (basic helix-loop-helix family member e40)
- COL6A1 (collagen type VI alpha 1 chain)
- ANXA2 (annexin A2)
- PLEC (plectin)
- ERO1A (endoplasmic reticulum oxidoreductase 1 alpha)
- GNAS (GNAS complex locus)
- FTL (ferritin light chain)
- ZBTB38 (zinc finger and BTB domain containing 38)
- MARCKS (myristoylated alanine rich protein kinase C substrate)
- PFKFB4 (6-phosphofructo-2-kinase/fructose-2,6-biphosphatase 4)
- PLOD2 (procollagen-lysine,2-oxoglutarate 5-dioxygenase 2)
- ZNF292 (zinc finger protein 292)
- CAVIN1 (caveolae associated protein 1)
- LOC102724023 (glutamine amidotransferase class 1 domain containing 3B)
- FTH1 (ferritin heavy chain 1)
- FOSB (FosB proto-oncogene, AP-1 transcription factor subunit)
- COL6A2 (collagen type VI alpha 2 chain)
- LHFPL2 (LHFPL tetraspan subfamily member 2)
- TGFB1 (transforming growth factor beta 1)
- ABL2 (ABL proto-oncogene 2, non-receptor tyrosine kinase)
- CXCL8 (C-X-C motif chemokine ligand 8)
- USP3 (ubiquitin specific peptidase 3)
- RPL35A (ribosomal protein L35a)
- GNPDA1 (glucosamine-6-phosphate deaminase 1)
- SLC6A6 (solute carrier family 6 member 6)
- IER3 (immediate early response 3)
- KDM5B (lysine demethylase 5B)
- ICAM1 (intercellular adhesion molecule 1)
- ARHGAP35 (Rho GTPase activating protein 35)
- FAM162A (family with sequence similarity 162 member A)
- LGALS1 (galectin 1)
- QKI (QKI, KH domain containing RNA binding)
- WSB1 (WD repeat and SOCS box containing 1)
- RAB7A (RAB7A, member RAS oncogene family)
- EPAS1 (endothelial PAS domain protein 1)
- TGM2 (transglutaminase 2)
- KLF7 (KLF transcription factor 7)
- MORF4L2 (mortality factor 4 like 2)
- ITGA5 (integrin subunit alpha 5)
- LMNA (lamin A/C)
- AKAP12 (A-kinase anchoring protein 12)
- DPM1 (dolichyl-phosphate mannosyltransferase subunit 1, catalytic)
- COL5A1 (collagen type V alpha 1 chain)
- NOP58 (NOP58 ribonucleoprotein)
- PPDPF (pancreatic progenitor cell differentiation and proliferation factor)
- ATP2B4 (ATPase plasma membrane Ca2+ transporting 4)
- ANKRD11 (ankyrin repeat domain 11)
- HDAC9 (histone deacetylase 9)
- PPP2R2A (protein phosphatase 2 regulatory subunit Balpha)
- SLC2A1 (solute carrier family 2 member 1)
- RLF (RLF zinc finger)
- TRA2A (transformer 2 alpha homolog)
- RPLP1 (ribosomal protein lateral stalk subunit P1)
- DNAJB1 (DnaJ heat shock protein family (Hsp40) member B1)
- SCAF11 (SR-related CTD associated factor 11)
- COL4A2 (collagen type IV alpha 2 chain)
- ECE1 (endothelin converting enzyme 1)
- SPRED2 (sprouty related EVH1 domain containing 2)
- HILPDA (hypoxia inducible lipid droplet associated)
- GOLGB1 (golgin B1)
- IER2 (immediate early response 2)
- IGFBP3 (insulin like growth factor binding protein 3)
- YWHAZ (tyrosine 3-monooxygenase/tryptophan 5-monooxygenase activation protein zeta)
- ASAP1 (ArfGAP with SH3 domain, ankyrin repeat and PH domain 1)
- RNF145 (ring finger protein 145)
- BSG (basigin (Ok blood group))
- SSBP2 (single stranded DNA binding protein 2)
- NRIP1 (nuclear receptor interacting protein 1)
- HNRNPU (heterogeneous nuclear ribonucleoprotein U)
- H1-0 (H1.0 linker histone)
- RND3 (Rho family GTPase 3)
- INSIG1 (insulin induced gene 1)
- CTSB (cathepsin B)
- LRRC23 (leucine rich repeat containing 23)
- HSP90B1 (heat shock protein 90 beta family member 1)
- ERRFI1 (ERBB receptor feedback inhibitor 1)
- DENND4C (DENN domain containing 4C)
- PUM3 (pumilio RNA binding family member 3)
- NCOA3 (nuclear receptor coactivator 3)
- FBXO11 (F-box protein 11)
- KPNB1 (karyopherin subunit beta 1)
- MXI1 (MAX interactor 1, dimerization protein)
- ADM (adrenomedullin)
- MEIS2 (Meis homeobox 2)
- TSC22D2 (TSC22 domain family member 2)
- PXDN (peroxidasin)
- TPT1 (tumor protein, translationally-controlled 1)
- CSNK1A1 (casein kinase 1 alpha 1)
- NFAT5 (nuclear factor of activated T cells 5)
- CCDC88A (coiled-coil and HOOK domain protein 88A)
- CLINT1 (clathrin interactor 1)
- FGFR1 (fibroblast growth factor receptor 1)
- TPD52 (tumor protein D52)
- FSTL1 (follistatin like 1)
- CD109 (CD109 molecule)
- KLHDC10 (kelch domain containing 10)
- IRS2 (insulin receptor substrate 2)

Decreased expression (100):
UBC, VIM, ENO1, GBE1, FNDC3B, GAPDH, CDH13, ASPH, RPS27A, COL1A1, CD44, TMSB10, GLIS3, B2M, STC1, CEMIP, AGAP1, STAT1, ITGB1, FRMD4A, JARID2, MCTP2, IFI6, LDHA, HSP90AB1,
CALU, FAM20C, CTNNB1, MAGI2, PDE4D, SPARC, ITGA1, KCNMA1, IFI44L, ADAM12, ZC3H12C, PDE10A, ANKRD12, PALM2AKAP2, MT2A, FNDC3A, NPAS2, PCBP2, COLEC10, PLSCR1, ITPR1, COL1A2, INHBA, SSH1, HLA-B,
OGT, TFPI2, IQCJ-SCHIP1, SPDYA, MKLN1, CALR, PDIA3, MMP12, NBAS, DNAJC5, PCBP3, MCL1, AHNAK, ZMYND8, HNRNPDL, CADM1, ZBTB20, UBE2E2, SET, CDCP1, GIGYF2, NAMPT, DNER, OXR1, PSD3,
RIGI, TIMP3, CENPF, PARP14, RPS17, PTPRG, SOD2, S100A6, IFI44, NKTR, USP34, TNS3, RBMS3, HLA-A, HIVEP2, EIF2AK2, CCDC91, MAP2K1, IL1B, DST, XRN2, ACTR3, WNT5A, PITPNC1, RANBP2
